K562 AZACITIDINE 1ΜM 24H
Homo sapiens, Enrichr library Sciplex Drug Perturbation Signatures 2025

Set type: genes differentially expressed after treatment with a drug or compound
Resource: https://jaspar.elixir.no/

Up-regulated or higher (500):
AAK1, AARS1, ACAP2, ACSM3, ACTG1, ACTN1, ACTN4, ACTR2, ACVR1, ADAM17, ADD1, ADGRE2, ADNP, AFF1, AMBRA1, ANAPC16, ANKRD12, ANKRD17, ANKRD26, ANKS1A, ANO10, ANXA1, ANXA11, APPBP2, ARF1,
ARFGEF2, ARG2, ARHGEF2, ARL8B, ASCC1, ASXL2, ATF5, ATG7, ATP2A3, ATP5F1A, ATP5MC2, ATP6V1D, AUH, BACH2, BANP, BCAS3, BCAT1, BCOR, BET1L, BICD1, BRAF, BRD4, BRWD1, BSDC1, BTBD7,
CALU, CAP1, CAPN2, CAPZA1, CAPZB, CARD11, CASC3, CBL, CCDC50, CD55, CD69, CDCP1, CDK13, CDK19, CELF1, CEP120, CERT1, CFAP251, CFAP70, CHD9, CHFR, CHORDC1, CLEC16A, CLIC1, CLIC4,
CLIP1, CLSTN1, CMC1, CMIP, CNOT6L, COA1, COL6A3, COLGALT2, COMT, COP1, COPA, CPEB4, CPPED1, CREB1, CREB3L2, CREB5, CREBBP, CREM, CRLF3, CRPPA, CRTC3, CSMD1, CSNK1A1, CSNK2A2, CTNNA1,
CUX1, CYFIP1, CYTH1, DAPK1, DAPK3, DCAF1, DCAKD, DCP2, DCTPP1, DDIT3, DDX10, DDX50, DENND4A, DENND5A, DIAPH3, DMD, DOCK2, DOCK8, DOCK9, DPM1, DROSHA, DSCAM, DSTYK, DTNBP1, DUSP16,
ECE1, EEF2, EEF2K, EGLN3, EIF4G3, ELP4, ENSA, EPB41, ERC2, ESYT1, EXOC4, EZH1, FAF2, FAM13A, FBH1, FBXL13, FBXL20, FBXO11, FBXO42, FBXW11, FER, FLNA, FLNC, FLOT1, FLOT2,
FNBP1, FNBP4, FNDC3A, FNDC3B, FOXK1, FOXO3, FUS, FYCO1, GAB2, GAB3, GATAD2A, GATAD2B, GFPT1, GLG1, GLS2, GLYR1, GMEB1, GNB1, GOLGA1, GOLGA2, GPATCH8, GPC5, GPR107, GRB10, GRB2,
GRIN2D, GTF2IRD2B, HARS1, HCLS1, HECTD1, HELZ, HERC4, HIP1, HIRA, HLCS, HM13, HMGN1, HNRNPA3, HSPA5, IFT52, IGBP1, INO80, INTS6, INVS, IP6K1, IQGAP1, IRF2BP2, IRF2BPL, ITCH, ITGA5,
JAK1, KAT6B, KCP, KDM6A, KDM6B, KDM7A, KIF13A, KIF18B, KIF4A, KIFC3, KLF6, KLHL22, KPNA6, KRT8, LASP1, LATS1, LIMK1, LONP1, LONP2, LRCH3, LRRC4B, LRRC8B, LRRFIP1, LSM2, MACF1,
MAP1B, MAP3K5, MAP4, MAP4K3, MAPK1, MARCHF1, MARCHF3, MARCHF5, MARF1, MAST2, MBNL2, MCU, MED13L, MFSD12, MFSD8, MGAT5, MICAL2, MICALL1, MICU1, MIPOL1, MMP12, MOB1B, MYH9, MYO18B, MYO9A,
MYO9B, NAMPT, NCOA1, NEBL, NFAT5, NFE2L1, NFE2L2, NFX1, NIBAN1, NIPA1, NKIRAS2, NKTR, NLK, NONO, NOSTRIN, NR3C1, NRIP1, NSMCE2, NUP214, OGDH, OGG1, OGT, ORC3, OSTM1, PABPC1,
PAFAH1B1, PARD3B, PCSK6, PDCD6IP, PDLIM5, PEAK1, PHC3, PHF20, PHGDH, PHYKPL, PICALM, PIK3CB, PIP4K2A, PIP5K1A, PITPNA, PKN2, PLAUR, PLEKHM2, PLOD3, POLR3C, POTEF, PPIB, PPIL2, PPM1E, PPP1R12A,
PPP1R16B, PPP1R8, PPP2R3C, PPP2R5E, PPP3CB, PPP4R2, PPP6R3, PREPL, PSMC2, PTPN1, PTPRA, R3HCC1L, R3HDM2, RAB27A, RAB2A, RAB31, RAB3GAP2, RAB5A, RABEP2, RABGAP1, RACK1, RAP1B, RAPGEF2, RBM6, RCOR3,
REEP5, RELN, RESF1, RHOH, RIOK3, RNF217, RPL13A, RPL27, RPL37A, RPLP0, RPN1, RPS18, RPS2, RPS6KA3, RPS6KC1, RRBP1, RTN3, RTN4, RUNX1, RUSC2, SACK1A, SAMD4A, SARS2, SBF2, SCAF8,
SCAMP2, SDC3, SDCCAG8, SEC31A, SEC61A1, SELENOF, SERINC3, SERINC5, SESN2, SF3B3, SFMBT2, SFPQ, SFTPA2, SGCG, SGPL1, SH3BGRL, SH3GL1, SIPA1L1, SLC1A4, SLC25A13, SLC30A5, SLC30A6, SLC30A9, SLC35F5, SLC38A1,
SLC38A2, SLC3A2, SLC6A8, SLC7A5, SLCO2B1, SLTM, SMIM14, SMURF2, SND1, SNX3, SORCS1, SPAG9, SPATS2L, SPIRE1, SPTBN1, SQSTM1, SRPK2, SRSF4, SSR2, ST3GAL3, STAT3, STAT5B, STAU1, STK40, STRBP,
STRN3, STX12, STYXL1, SYNJ2, SYNRG, TAB2, TAF1, TAF3, TAGLN2, TANK, TBC1D5, TBL1X, TBX18, TCEA1, TES, TFF1, TGFBR3, THADA, THOC1, TIMP1, TM9SF2, TM9SF4, TMBIM6, TMEM120B, TMEM144,
TMEM154, TMEM156, TMEM165, TMEM87A, TMOD1, TMOD3, TMSB10, TNFAIP8, TNIK, TNPO1, TNRC18, TNRC6B, TOB1, TOM1L2, TOP1, TOR1AIP2, TOX4, TP53BP1, TPD52L1, TPM4, TRAK1, TRAM1, TRAPPC11, TRIM37, TRNAU1AP,
TRPS1, TRRAP, TTC17, TTC28, TUBGCP2, UBA1, UBE2H, UBE3C, UBXN7, UIMC1, ULK4, UNC5B, USP12, USP3, USP34, USP8, VAPB, VASP, VCL, VDAC2, VIM, VMP1, VPS13D, VPS41, VPS45,
VPS53, VPS8, VRK3, VTI1A, WAC, WARS1, WASF2, WDR26, WDR37, WWP2, XPO5, XRRA1, YARS1, YES1, YIPF4, YLPM1, ZCCHC7, ZEB2, ZFAND3, ZMIZ1, ZNF100, ZNF106, ZNF846, ZYG11B, ZYX

Down-regulated or lower (500):
ABCA7, ABCC4, ACACA, ACADM, ACO2, ACSL3, ACSS2, ACTR3, ACTR6, ADAMTS14, ADAMTS3, ADD3, ADGRV1, ADIPOR2, ADSS2, AFG2A, AGAP1, AGAP3, AGO1, AHDC1, AIG1, AK1, AK4, ALDH1A2, ANAPC5,
ANAPC7, ANK1, AP2A1, AP3B1, APLP2, ARF4, ARHGAP11B, ARHGAP12, ARHGAP18, ARHGAP21, ARHGAP24, ARHGAP35, ARHGAP6, ARID1A, ARID3A, ARIH1, ARL15, ASH2L, ATAD2, ATAD5, ATF6, ATP2A2, ATP2B1, ATP5MC3, BABAM2,
BCL2L1, BCR, BIRC6, BMP2K, BPTF, BRD2, BRI3BP, BRIP1, BUB1, CA8, CAMTA1, CANX, CAPN15, CAPZA2, CARNMT1, CBFA2T3, CCDC138, CD46, CDC14A, CDC42BPA, CDC42SE2, CDC73, CDK6, CDKAL1, CDYL,
CENPP, CEP170, CERS6, CFAP161, CFAP20DC, CHD1, CHD7, CHEK1, CHST11, CKB, CLPTM1, CLTC, CMSS1, CMTM4, CNKSR3, CNST, CNTNAP2, COMMD10, COX5A, CPED1, CPSF6, CR1L, CREB3L1, CSDE1, CSE1L,
CTSH, DARS1, DBT, DCAF6, DCHS2, DGCR2, DHX9, DLG1, DLK1, DNA2, DNAJC6, DNAJC7, DNMT1, DTL, DYNC1H1, E2F3, ECPAS, EGFL7, EGLN1, EIF4E, EIF4G1, EIF5B, ELOVL6, ENO1, ENPP3,
EPS15, ERBIN, ESRRB, ETNK1, F8, FAF1, FAM168B, FARSA, FASN, FASTKD1, FDFT1, FDPS, FGF13, FHIT, FKBP14, GABRE, GABRG3, GALNT2, GALNT5, GANAB, GAPDH, GART, GBE1, GDA, GDNF,
GEMIN5, GFM1, GGA2, GLUL, GMDS, GMPR, GNAQ, GNL2, GNPDA1, GOLGA4, GOLM2, GPHN, GRAP2, GSE1, GSTP1, GTF2F2, GTF2I, GTF3C1, GTF3C2, GYPE, HBG1, HBG2, HBZ, HEATR1, HEMGN,
HERC2, HIVEP1, HMGCR, HMGCS1, HNRNPC, HNRNPU, HPCAL1, HROB, HS2ST1, HSP90AA1, HSP90AB1, HSP90B1, HSPA4, HSPD1, HUWE1, HYCC1, IGF2BP1, IGF2BP2, IGF2BP3, ILF3, IMMP2L, IMMT, INPP4A, INSIG1, INTS9,
IPO7, ITFG1, ITGB3BP, JARID2, JPT1, KAZN, KCNK1, KCNQ5, KDM1A, KDM5B, KIF20B, KIF21A, KLHDC3, KLHL8, KMT2A, KMT2C, KMT2E, KPNB1, KRIT1, LBR, LDLR, LEPROT, LIMS1, LMBR1, LRBA,
LRP12, LRP8, LRPPRC, LRRC61, LUZP1, LYN, MAML2, MAN1A1, MAP3K4, MAP4K4, MBNL1, MBOAT2, MBOAT7, MCM4, MCM7, MCM9, MDN1, MEF2C, METAP1, METTL15, METTL8, MIB1, MINK1, MINPP1, MKI67,
MMS22L, MRE11, MRPL1, MRTO4, MSH2, MSMO1, MTCH2, MUSK, MYB, MYO1D, MYO3B, NALF1, NARS2, NCALD, NCAM2, NEDD4L, NFATC2IP, NFATC3, NFIA, NFYC, NMT1, NMU, NOL4L, NOL8, NOLC1,
NRDC, NSD1, NSD3, NUCKS1, NUDT3, NUP155, NUP210, NUSAP1, OCIAD1, OSBPL3, OSBPL8, P3H1, P4HA1, PAICS, PARD3, PARN, PCDH9, PCDHB16, PCM1, PDE4A, PDIA4, PDIA6, PDZD8, PGK1, PHF21A,
PHF3, PIBF1, PIEZO1, PLA2G12A, PLCD1, PLCL1, PLOD1, PNISR, POLA2, PPA1, PPARD, PPARGC1B, PPP1R9B, PPP2R5A, PPP2R5C, PPP4R3B, PRDX1, PRDX4, PRKAR2B, PRKCA, PRKCB, PRKDC, PRKRIP1, PROC, PRR14L,
PRRC2C, PSMA1, PSMD5, PTBP2, PTGES3, PTH2R, PTMA, PTP4A2, PTPN12, PTPN7, QPCTL, QSER1, R3HDM1, RAB40C, RABGAP1L, RAD51B, RANBP1, RBBP8, RBM26, RBM33, RBPJ, RCOR1, RDX, RFC2, RFX2,
RHAG, RHBDD2, RHD, RHOT1, RIPOR3, RNF213, RO60, RORA, RPAP2, RPL22, RPL31, RPLP2, RPRD2, RPS15, RPS16, RPS3, RREB1, RRP15, RSL1D1, RSRC1, SATB2, SCARB1, SCD, SCFD2, SCLT1,
SDHA, SEC63, SEH1L, SEMA4B, SENP2, SENP6, SERBP1, SERPINB9, SET, SETD2, SFXN1, SGMS1, SH3D19, SH3GL3, SLC12A2, SLC19A1, SLC1A5, SLC25A17, SLC25A21, SLC25A23, SLC25A37, SLC29A2, SLC2A1, SLC2A3, SLC7A11,
SMAD3, SMARCA4, SMARCC1, SMG6, SMYD3, SNRPD2, SNX25, SOD1, SOX6, SPAST, SPATA17, SPRED1, SQLE, SRGN, SRPK1, SSBP2, SSX2IP, ST8SIA6, STAG2, STAT5A, STIL, SUCLG2, SUPT3H, SUSD6, SUZ12,
SYAP1, TAF4B, TAOK3, TASOR2, TBC1D14, TBC1D15, TBC1D22A, TBC1D23, TBC1D4, TBCD, TBL1XR1, TCF25, TCF3, TENM1, TENT4B, TET1, TFR2, TFRC, TGFB1, THEM4, TLK1, TMC6, TMEM116, TMEM135, TMEM245,
TMEM41B, TNKS, TOP2A, TOR1AIP1, TPCN1, TPI1, TPR, TPST2, TPX2, TRAPPC8, TRIM14, TRIM33, TTF2, TUBA1B, UBA6, UBAC2, UBE2G1, UBE3A, UBE3D, UBR1, UGGT1, UQCRH, USP15, USP25, USP32,
USP33, USP37, USP7, UTRN, UVRAG, VARS1, VWDE, WDR20, WRN, WSB1, WWC2, XPO1, XPR1, YAF2, YDJC, YME1L1, ZC3H18, ZFPM2, ZMYND8, ZNF148, ZNF207, ZNF280B, ZNF292, ZNF397, ZRANB3
